Gene list: Polycomb-Mediated Ephrina5 Invasion Glioblastoma GSE141961 1
Species: Mus musculus
Database: Enrichr library RNAseq Automatic GEO Signatures Mouse
Study: GSE141961
Set type: genes differentially expressed between conditions of a GEO RNA-seq study

Up-regulated or higher (250):
3830403N18Rik Acan Acsl1 Acvrl1 Adamtsl1 Afap1l1 Afap1l2 Ahcyl Ankrd33b Arhgap28 Arhgap39 Arhgef18 Atp6v0c-ps2 Bcas1 Bmal2 C1ql1 Capn6 Capza1-ps1 Cav2 Ccnd3 Cdc42ep4 Cdkl5 Cdkn2a Cers4 Cited2
Cldn11 Cnksr2 Cobl Col11a1 Col11a2 Col9a1 Cyfip2 Cyp26b1 Cyp3a13 Dazl Dmrta1 Ehd3 Eif4e3 Elovl7 Emp1 Eno1b Eno3 Enpp1 Eps8 Erbb3 Esyt1 Fam184b Fam199x Fam241a Fam89a
Fbxo7 Fcsk Fign Fry Frzb Galnt3 Garnl3 Gata6 Gfra1 Ggct Gjc3 Glo1-ps GM10040 Gm10243 Gm11868 Gm12191 Gm14292 Gm15128 Gm2011 Gm29666 Gm3375 Gm3629 Gm4735 Gm5855 Gm6166
Gm6641 Gm6969 Gm8113 Gm9726 GM9864 Gm9923 Gpat2 Gpr17 Gpr37l1 Grb14 Grik3 Gsn H2-T27 Hapln1 Has2 Helz2 Hmga1b Hook1 Hoxa10 Hoxa13 Hoxa3 Hoxa5 Ica1 Ifi213 Ifi35
Inava Insl6 Irx5 Josd1 Jph1 Kank1 Kdm5d Kif24 Klhl13 Klhl34 Kpna2rt Lhx1 Lims2 Luzp2 Maff Map7d2 Mcam Med20 Mgll Micall1 Mid1 Mid1-ps1 Mkx Mlip Mmp16
Mmp2 Moxd1 Mrps10 Mtmr7 Myo5b Niban2 Noct Nopchap1 Nr4a1 Onecut2 Or5i1 Osbpl3 Padi2 Pakap Patj Pcdh15 Pcgf2 Pde9a Pdgfa Pdgfra Pfkp Phlda1 Pick1 Pim3 Pla2g6
Plec Plin3 Plpp2 Plppr3 Plxnb3 Podxl Ppfibp1 Ppp2r2b Mbp Prune2 Ptpn14 Pttg1 Pxdc1 Rab3gap1 Rabep1 Rap1gap2 Raph1 Rarg Rassf8 Renbp Reps2 Retreg1 Rgcc Rgs8 Rhox5
Ripk2 Rnf19b Rnps1-ps Rpl30-ps10 Rpl34-ps1 Rpl35a-ps2 Rpl35a-ps3 Rpl35a-ps4 Rpl35a-ps6 Rpl8 Rps18-ps5 Rps18-ps6 Rps2-ps10 Rps7-ps3 Rtl3 S100b Samd9l Scrg1 Sec16b Sema3d Serpina3n Sfmbt2 Sgip1 Sgk1 Sh3bp1
Sh3tc2 Shbg Shisal1 Six1 Six4 Skap2 Slc16a7 Slc38a6 Slc6a15 Slc6a6 Slco1a6 Smco2 Snca Snx22 Sox10 Stk32a Stx18 Synpo2l Sytl2 Taf8 Tbc1d16 Tbc1d31 Tbc1d5 Tcim Tdg-ps2
Tesl1 Tfpi Tgfa Tgm2 Tiam1 Tmeff1 Tmprss15 Tox Tpd52l1 Tspan2 Ttc21b Uchl1 Unc5c Unc80 Usp49 Wdr31 Wipf1 Wwp2 Xlr Ypel2 Zbtb38 Zfp185 Zfp385b Zfp7 Zfp773

Down-regulated or lower (250):
2510009E07Rik, 9330132A10Rik, Acaa1a, Acsbg1, Adam19, Adcy1, Adcyap1r1, Add2, Adgra1, Adgrb1, Aebp1, Ahcy, Aldh1l1, Alpl, Apln, Aplp1, Apobec3, Arap2, Arnt2, Arpin, Arxes1, Atp1b1, B3gat1, B3gnt5, Bex2,
Bex4, Bmpr1b, Bmyc, Btbd17, Ca2, Ca8, Cacna1h, Cacna2d3, Camk2b, Cap2, Cbr3, Cbs, Ccbe1, Ccdc85a, Ccnd2, Ccng1, Ccser2, Cd93, Cdh13, Cdh20, Cdh4, Cfap53, Chd9, Chrdl1, Chst2,
Cldnd1, Clip4, Cnbd2, Col4a1, Cp, Cpne2, Crmp1, Cspg5, Ctnnd2, Cul9, Dclk1, Dglucy, Dlgap3, Dner, Dock1, Dpp6, Dtx1, Dzip1l, Eda2r, Ednrb, Efemp2, Egfr, Egr1, Eid1, Eln,
Elovl2, Emc10, Emp2, Entrep2, Epdr1, Epha5, Ephx1, Etfb, Evc, Evc2, F2r, Fam181b, Fam234b, Fat3, Fbln2, Fbn1, Fjx1, Fut8, Fzd10, Gabrb3, Gabrg1, Garem2, Gdf15, Gja1, Gli3,
Gm16867, GM20425, Gnpda1, Gpm6a, Gria3, Grm5, Hepacam, Hrh1, Htra1, Igfbp2, Igfbp3, Igfbp4, Inka2, Jam2, Kcna2, Kcnc1, Kcnc4, Kcnd2, Kcnd3, Kcnj16, Kirrel3, Kitl, Lamb2, Lfng, LHFP,
Lhx2, Lmo1, Lonrf2, Lratd1, Lrig1, Lrrn1, Lrrn2, Lyn, Macroh2a2, Mageh1, Megf11, Mest, Mical2, Mlc1, Mmp14, mt-Nd3, Mt1, Mx1, Myo16, Nab2, Nap1l5, Nat8l, Nav2, Ncan, Ndn,
Nid2, Nkx2-2, Nlgn3, Nlrx1, Nme4, Nnat, Npepl1, Nptx2, Nrp1, Nrxn1, Nrxn2, Nsg1, Ntm, Nudt10, Nudt11, Nwd1, Nxph1, Olfm1, Pabpc1l2b, Pcdh11x, Pcdhga3, Pcdhga7, Pcdhgc3, Pcp4l1, Pcx,
Pde1c, Pdpn, Pea15a, Peg10, Peg12, Pla2g7, Plcd4, Pon2, Pou3f1, Ppp1r1a, Ppp1r9a, Prkcb, Prr18, Prrx1, Ptp4a3, Rdh14, Rfx4, Ric3, Rps2, S100a10, S1pr1, Sall2, Scg3, Sdk1, Sema6d,
Serpine2, Serpinh1, Sez6, Sez6l, Shisa9, Slc1a3, Slc24a3, Slc25a18, Slc27a1, Slc38a3, Slc6a1, Slc6a11, Slc7a3, Slc9a7, Smyd5, Snn, Sos2, Sox8, Sox9, Spock2, Spsb4, Srebf1, Sv2c, Svep1, Syk,
Tacc2, Tagln2, Tceal8, Tmem229a, Tmem47, Tmem98, Tnc, Trf, Tril, Trim62, Trim68, Trim9, Trp53, Trp53i11, Tspan5, Ttyh3, Tub, Tuba1c, Ubash3b, Unc79, Wnt7a, Wnt7b, Zbtb7c, Zcchc12, Zfp365
